Set: Androstanolone 10635 human GSE7868 sample 3411
Species: Homo sapiens
Database: Enrichr library Drug Perturbations from GEO
Study: GSE7868
Set type: genes differentially expressed after treatment with a drug or compound
Resource: http://www.ncbi.nlm.nih.gov/geo/

Up-regulated or higher (332):
UBE2E2, CYB561, PDIA5, ARG2, SC5D, TFPI, TMEM79, STK39, SRPRA, JAG1, CALR, ITGAV, RAB4A, SERP1, EIF4A3, THRB, GRHL2, IMP3, ASAH1, SMCO4, RPS8, HSPA1B, GUCY1A1, ZG16B, ACLY,
SELENOS, NBPF10, MLEC, ELOVL5, ETV1, PLPP5, GDI1, PPIB, MLPH, C9orf152, GPR158, ZMIZ1, SCARB2, NBPF20, PRPS1, ARFGEF3, SRP19, FAM174B, PACSIN2, HSPA8, TMPRSS2, GNG5, SETD1B, APLP2, H2BC12,
LOC399491, RTL8C, MAP2K1, TMEM87B, EFNB2, SELENOP, TXNDC16, CDK2AP2, HEBP2, MYCBP2, TPD52, ABHD2, ARFGAP3, SELENOK, HOMER2, ATP6AP1, CLTC, FASN, HMGN2P46, ACSL3, TBL1XR1, POM121C, LAPTM4A, TSC22D1, TMED7,
LIMCH1, HSP90AB1, PDZD11, RBBP7, SH3BGRL, SEC24C, ZDHHC7, SRM, SNURF, CIB1, ECI2, GTF3C6, GLMP, C12orf57, RPS2, ATP6V1F, MBOAT2, DHX15, HERPUD1, CCDC47, KRT18, CRELD2, ELOVL7, CBX3, REEP5,
ANKH, PSMD8, SNHG1, SARAF, KLK3, SPHAR, TMEM230, APP, USP9Y, SLC39A6, SLC19A2, FLNB, SLC25A33, FGFRL1, COL4A5, ENDOD1, B2M, NCAPD3, HSPA5, ARHGEF26, ACAD8, RASSF3, ABCC4, OSTC, UHRF2,
NBPF15, CYFIP1, CD274, AGTRAP, PEA15, MME, ZNG1F, HOXB13, KRT8, FSTL1, STAT3, ERH, SEC11C, DEGS1, SMS, SEC61A1, SORD, C1orf21, CLGN, TMED9, ADAM9, PMEPA1, ARF4, CAB39L, ABHD3,
SLC4A4, SEC61B, TMEM14C, LCP1, CCND1, RDH11, PIGH, DDX21, NDRG1, NBPF11, PLEKHH1, PRR15L, HSP90B1, GNG10, MCCC2, SUN2, VCL, CKB, TRAM1, RPS25, COX6C, AR, DUXAP10, ADI1, PTGES3,
KDELR2, ERRFI1, KCNN2, SPON2, ODC1, ZBTB16, PRMT6, TSPYL4, CD9, ACTB, NCOA4, CHSY1, EFNA3, SURF4, TMED2, SLC45A3, MAOA, SRP14, CMC2, MTCH1, CAMKK2, CYB5A, C19orf48P, SLC35F2, SETD7,
UAP1, PRUNE2, CENPN, PJA2, HACD3, SSR2, FKBP5, SSR1, CDK2AP1, FBXO28, EHF, SLC39A10, KLK2, PLPP1, MAFB, H2AC6, GCSHP5, HYOU1, GOLPH3, PRDX6, DHCR24, SELENOF, PPP1CB, KLK4, MPC2,
PDIA4, ABCC1, CANT1, CFL1, DSG2, ADAMTS1, MYC, NANS, SEC61G, NUDT19, NUCKS1, MT-CO3, PTRH2, DBI, DCXR, LRIG1, TJP1, EFNA5, RHOU, SPCS2P4, TM2D2, TP53TG1, SIGMAR1, C1orf122, ATP6V0B,
TTLL12, ANXA5, BTG1, MRPL49, SCOC, AKAP1, HSP90AA1, ZNG1A, HIPK2, GALNT7, HSD17B4, UBE2G1, GTF2H2B, P4HB, NEDD4L, NBPF9, ATXN10, TMED10, RASEF, FECH, SDCBP, FDFT1, PPP3CA, PDIA6, SEC23B,
ACACA, SCAP, RLN1, ITM2B, PTMAP5, ADPGK, NKX3-1, TMEFF2, SLC33A1, OMA1, YWHAG, NBPF14, AMD1, SLC41A1, THUMPD1, MARCKSL1, DNAJB9, CD99, MRPL33, SYNGR2, HMGCR, CNDP2, TNFAIP8, DUXAP9, SLC35B1,
H2BC21, C1orf116, RLN2, BKGD, EDEM3, LMAN1, MZT2A, RPS20, MANF, TXNDC5, ATP6V0E2, ALDH1A3, ACTG1, GLUD1, JPT2, LPAR3, GLO1, MYDGF, FAU, UBC, TEX2, GCNT1, CREB3L4, HES6, LAMC1,
IDH1, SAT1, STEAP2, REPS2, BDP1, AIDA, ZDHHC20

Down-regulated or lower (268):
EIF2S2, COX7A2, ETFA, CYB561A3, UGT2B17, UQCRH, RPSA, AMZ2, EPRS1, EIF2S3, PFN1, UQCRC1, CAT, SNRPF, NUPR1, MT-CO2, PRAC1, ENSA, EIF4EBP1, SEM1, CCNG1, ARPC1A, SERINC3, MRPL37, SLC37A3,
CTSH, FTH1, SLIRP, ATP1B1, NDUFB4, PABPC4, LINC01003, EEF1A2, GOLPH3L, PEG3, RPL13AP6, NDUFAB1, EEF1B2, PSMB5, PSAT1, VTA1, ASNS, GASK1B, PSMA1, RPL36, SSR4, SPPL2A, ATP5MK, RPL11, NPTN,
LUZP6, MICU1, MT2A, RPS14P3, PCLAF, KIF5B, EIF3E, MRPS27, NME1-NME2, MANEA, MGST1, LRRN1, RPLP2, EIF1, IARS2, HNRNPA1P10, RPS9, KPNA2, PMPCB, HMGB1, OPRK1, RAP1B, TKT, CWC15, SESN1,
IARS1, RPS7, GDI2, ATP5F1B, RPS21, LOC100129361, NAP1L1, NDUFS2, NARS1, NSMCE1, MT1HL1, EPCAM, BZW1, HIF1A, SUSD6, ANKRD20A9P, NIPSNAP3A, LDOC1, GAGE8, NDUFB11, BLOC1S6, ZWINT, CDK8, NPM1, MAGEA3,
H3P6, ST7, PSMC1, CRNDE, ASS1, INTS8, MGST2, ATP5PO, MKNK2, ARL6IP5, GAGE12C, PIK3R3, SESN3, ATOSA, SLC25A6, HINT2, FIBP, TXNIP, RPL36A, ZBTB43, MORF4L1, EIF3D, CTBP1, GARS1, TMEM38B,
CALM2, DDIT4, RPS27L, CLSTN1, SPCS1, TUBA1B, ACKR3, NME7, AARS1, EIF4B, PFKM, NONO, RCN1, COX7C, ERP29, SELENBP1, MFSD6, HMGN2, NDUFA9, GRB2, RTN3, MAL2, RTN4, TPI1, RPL18AP3,
CKS2, RPL6, RPL12, NUCB2, RPLP1, EEF1A1P9, RPS16, ANP32B, SHMT2, MT1X, COX6A1, RAB10, LASP1, PHB2, EDF1, DYNLL1, ATP5MC3, PRDX1, GPX4, RNF187, YBX1, GRB10, CBLN2, MT1H, TUBA1C,
NUP93, SCP2, EEF2, BSG, VBP1, PIGP, LDHA, BAMBI, MT-ND2, RPL29, NDUFA13, BCHE, MYH10, GHITM, RPL13A, CCNI, TP53INP1, DDC, RPL8, NDUFA1, RPL41, PKM, NQO1, MICU2, SLC7A11,
PCK2, ATP2B1, SLC12A2, CAMK2N1, DANCR, TBCA, UBQLN2, RAB13, HOXC6, PTTG1, LDHB, GAGE12I, UGT2B15, PLA2G2A, H1-2, EPHX1, SLC25A5, CCNG2, MB, BARD1, XPOT, GAGE3, GAPDH, CYC1, ASAP2,
NOP10, TUBB, FOLH1, SLC25A3, CHCHD10, AHCY, NDUFV2, FTH1P5, ATF4, UBP1, LAPTM4B, FOLH1B, IRF2BPL, ACSL1, SDC4, EIF3H, RPL17, IMPDH2, NDUFB9, COX8A, ATIC, PSMA4, ADGRG6, GAGE12E, NDUFS5,
RPL9, YAP1, PKIB, SLC44A1, HACL1, IRX3, ST3GAL1, TOP1, TMEM181, H2AC19, RPS17, RPL23A, TMEM14A, GRINA, PHGDH, UBA52, PSMB3, TIMP2
